COMMD2
Homo sapiens, CM4AI KOLF21J CRISPRi Gene Perturbation Atlas, Harmonizome

Up-regulated genes (205):
ABCB1 ACE2 ACKR1 ACOX2 ACP7 ADAM29 ADGRE3 AGBL1 AKNAD1 AMER2 ANGPTL6 ANKK1 APOBEC4 ARHGAP40 ARMH4 ATP1B2 AZIN2 BDKRB2 BSX C5AR2 CAMK2B CARD18 CARD6 CASP4 CD8A
CDH18 CDH6 CFAP157 CHD3 CLEC4G CMKLR2 COL17A1 COL19A1 CPA4 CPB2 CRYBA1 CTDSP2 CTXND1 CXCL13 CXCL14 CYP1A1 CYP3A43 DMXL1 DNAJB7 DZIP1L ECE2 EDEM1 EFCAB13 EFCAB9 ELAVL4
ERVV-2 ETV2 F2RL2 FBRS FBXO39 FMO1 FMR1 FNDC11 FRS3 GAB3 GABRA5 GAGE10 GALP GDF10 GGACT GGTA1 GH2 GMNC GPR22 GPR35 GPR85 GRM1 GSTT2 H2BC13 HBA2
HCN1 HEATR9 HES2 HEYL HNRNPUL2 HPGDS HRCT1 HSD11B2 IL23R IL37 IL9R IRX4 ISL2 ITIH6 JPT2 KCNS2 KCTD4 KLHL33 KLK11 KRT222 KXD1 LAMP5 LEKR1 LENG1 LGALS14
LHCGR LTAP1 MAEL MAG MAGEB17 MAGOHB MAJIN MCUB MEIG1 MISP MOB1B NCR1 NGEF NLRC3 NLRP10 NMU NPIPA8 NSMAF NT5C1A NXPE1 NYX OCM2 OPRM1 OR4D10 OR5A1
OTOA OTP OVOL3 P2RX7 PADI6 PAX4 PCDHB9 PDCD1LG2 PEX19 PLAAT2 PLB1 PLEKHF2 POMC PROB1 PRR15L RAG1 RAG2 RASD1 RASGEF1A RAX RESF1 REST RGS21 RLBP1 RO60
RPL34 RPN2 RS1 RSPO3 SAG SCML4 SCNN1D SCRT2 SERPINE2 SERTM2 SIM2 SLC22A1 SLC28A2 SLC35G5 SLCO2B1 SPATA22 SPDYE11 SQOR SRRM1 STRC STYK1 SYTL4 TAS2R1 TBPL2 TCEAL1
TERB1 TERF1 TEX101 TFPT TGM1 THBD TMC2 TMEM14C TMEM176A TMEM217 TMEM86B TRIM61 TTC36 TUBAL3 TUBB8 TUBGCP5 UBB UBE4A ULBP3 UTS2 VCX3B VIT VSIG10L2 WFDC1 ZFP14
ZFP42 ZMYND10 ZNF107 ZNF616 ZNF843
